Organism: Homo sapiens
Source: BioGRID ORCS (part 3 of 3)
Library: GECKO v2 (CRISPRn, knockout, Cas9)
Format: Pool, positive and negative selection
Genes scored: 11780
Analysis: MAGeCK-MLE
Hit criterion: Score.2 (FDR) < 0.05
Study: Gobbi G (2019), PMID 31406246

Hits, continued:
MYLIP, NPM3, SDC3, TNNI3, MIR429, TFF3, OR4Q3, LGALS3BP, SRGN, MIR3176, JAKMIP2, ELFN2, ENSA, HDAC5, PRSS58, REXO1, OPA3, TAAR6, ACER2, DMGDH, HLX, DNAAF19, INHBB, ZBTB46, CPSF7,
MFAP1, LIMCH1, CUL7, SSH3, DEFB116, FREY1, CDK6, GAGE1, SLC22A1, CNEP1R1, TMEM216, MIR3180-2, OR9Q2, PEX1, MIR593, XCL1, FMN2, DNAJB11, PARP10, GATA3, LRRN2, RPS21, BMI1, SPACA1, NME7,
DNAJC15, BTC, ATP6V1G2, ACOX2, HINFP, ANPEP, UHMK1, ZNF16, MAGEA12, ZNF511, KIZ, SLC35D4, SLC30A10, ZHX2, KIF22, MIR432, MLPH, SP8, CEP135, H3C10, RHPN2, ADAMTS16, TSPAN17, RNF14, EML1,
MIR155, CSF1R, GPR20, MIR3180-1, B3GNT4, HDAC1, RB1, SSR2, KBTBD8, VRK3, TRIB2, TRAF5, MIR590, MIR8076, PCMT1, ZNF142, MIR4473, MOG, MIR6755, C6orf47, TAC3, SLC22A17, TBX15, TCF24, ACADSB,
CAMK2N2, GPRASP1, SUV39H1, ANKH, TUSC2, NDST2, RTTN, CDK15, FOCAD, MSX2, COL6A1, INTS3, UQCC3, GPR61, NDUFB8, PLEKHB2, MIR7847, FZR1, KRT80, ZNF711, CLCN2, ADAMTS1, MIR924, ARMCX5-GPRASP2, MYL3,
EIF3K, LMNTD2, OR11H2, PLBD2, GBP7, AMACR, KLHL22, RGS11, MIR3928, ADARB1, STX16, CNOT2, TGIF2, TTC13, MIR6814, QRICH1, ZNF543, ADRA2B, ZCCHC14, NUTM1, KLHL2, OPN3, GJD2, POU2F3, PDE4B,
RPL17, ATAT1, ZDHHC19, MIR1-2, MIR4650-2, MIR6133, ZNF177, TOR3A, SNX15, GIMAP2, FBLN2, IL31, SNX10, CHLSN, CBFB, ZNF774, ZNF865, LRRTM2, METTL25B, IAPP, PTGER1, CFAP107, NRG1, CMSS1, KIF21B,
HPF1, TCERG1, CPS1, ZNF248, SPANXA2, SEMA4G, FDFT1, MAP3K13, MIR4435-1, GIMAP7, ZNF224, ZNF789, MEF2A, MIR545, POU5F1, SMIM10, ZNF432, MTPN, SPRTN, BHLHA9, PPM1E, ANKRD22, CALHM4, CHD9, RNASE1,
PMVK, AMFR, CACNB4, DFFA, ABCG1, AP1S2, DLX3, LRRC61, GCC2, MIR548AV, SLC17A8, CFHR2, KLHDC2, GOLT1A, KCNK3, TGM6, EPM2AIP1, CD200R1, ZC2HC1A, EMP1, TMEM51, SESN1, HTR3E, NOTO, ATG10,
ST8SIA4, GPANK1, GKN1, COL4A6, MIR583, SLC2A2, MIR4277, MIR617, SPTSSB, FPR3, FAM171B, LRATD2, C8orf34, NTNG2, MIR300, HIPK3, OR8D4, SHISA2, TMEM47, MIR519B, AHSA1, ALPK1, ADGRG3, EGR4, FOXF2,
TTC22, ZSCAN5A, COQ10B, ABHD2, ZCCHC3, SLC19A2, ARSA, MRPL20, FRMD4B, SLC25A17, SPOPL, AGBL4, MIR4717, OR4N2, FZD3, TPK1, USP24, MIR4698, RTP4, RASGRP3, SGCE, MIR554, COL24A1, ANO10, MPG,
TIGD4, GGT5, TULP2, PPP1R16B, DARS1, SCFD2, ARHGAP25, UGT3A2, MYOT, SFN, PARP11, UCP1, IQSEC2, AOX1, FAM110C, DNAJB5, C18orf32, ARIH2, MIR3125, TLR8, TES, KPNA2, REPIN1, NMI, PDHB,
RNASEL, TMEM125, FILIP1, LRRC31, KRT79, AASS, GNA13, OR5M3, S100A14, RLN2, MIR1224, CRYBB1, OR1E1, IFNGR1, WFDC1, BTBD3, L3HYPDH, SPTBN1, PLEKHM3, MIR4741, FBXO2, CUBN, ORMDL2, MIR3908, DMD,
OR10AD1, LCE3C, SCO1, OTUD6B, MIR4754, ELOA3P, CT45A1, TCP10L, MIR652, ORM2, MIR548A2, BRF2, MIR4539, SUCNR1, DUSP8, TTR, MIR376A1, DYRK4, MIR6827, GSTA2, XRN1, ACE, UBE2Q2P16, CAPN1, MYH6,
HSPB6, DOCK8-AS1, GOSR2, TIFA, RABEPK, KRT5, AADACL3, NOS1AP, COXFA4, MIR3177, PRH1, SPATA22, PEDS1, CALCB, MOB4, NDUFAF5, IGFN1, NCAN, GUSB, SSR4, ZC2HC1B, COA8, LRWD1, ASCL3, SOWAHC,
ANKRD30A, KTI12, OGFR, KIFC3, OVCA2, CLSTN3, PLD1, CYP4F8, KCNK17, LHFPL5, ZBTB47, SRF, PFN1, MIR4676, ZNF845, GALP, CYB561D1, COX7A1, PPP6R3, RNASE7, HNRNPCL2, MIR3978, PLEKHG2, RARG, FOXP4,
LIPA, EPS8, SCEL, GYS1, ZNF813, LAS1L, FAM20A, ASPH, HNRNPR, OR2A12, MIR328, DCC, SNX30, PAWR, LILRB4, SNORC, DYTN, SUCO, MLNR, SETDB2, OR4D2, TMEM144, DEPDC7, TEX35, FAM8A1,
NUP188, TNXB, COMMD4, EIF5B, SAMTOR, AKAP19, MCM8, TULP3, CNTLN, LY6E, SLC13A5, GSTO2, PASK, KMT2E, ZNF446, MIR4275, SIX6, GLT8D1, SLA2, ANKRD44, LINC01588, MARCKSL1, GYG2, NAAA, SERPINC1,
UTS2B, LOC100289561, SLC30A9, IRF2BP2, HRH2, NADSYN1, LCN6, MIR1197, ZNF616, LRBA, MIR376B, FCGR1BP, THNSL2, PSG4, SEPTIN10, IL10RA, MCAM, TMEM269, BICDL1, ARHGAP44, HTR3B, PNPT1, CARD14, P2RX7, CCNL2,
SERPINA5, KCNMB2, MIR18A, CDA, MIR6770-3, MIR541, STMND1, CPA6, RAB13, PGAP3, PARG, HOXD11, ZNF398, TNNI2, MIR670, GIT1, MIR520G, SCGB2A2, TSPAN1, UCK2, MIR548C, LBX1, RETN, SLC23A3, MIR1273H,
FBXL13, ACKR5, MIR6769A, KIF1B, ADGRV1, KCTD17, MAP1LC3B, ZNF655, GARRE1, KCNH2, PCDHB7, LILRA5, SPINK2, NAALADL1, MIR4474, MIR4783, MYBPHL, GARIN6, NPIPB3, CEP85L, AHRR, RPLP2, TRIM6, PGK1, MIR6085,
OLFML1, PLEKHA5, CNKSR3, NARS1, CENPC, SERTAD2, GRIK2, OR6C1, MIR5702, NTMT1, MATN2, SELENOM, NT5C2, SLC7A4, RPA4, CTRL, CDR2L, HERC5, CMTR2, MIR1248, SYNGR1, SLMAP, OR6T1, AWAT1, PNLIPRP1,
STX12, ADGRE5, C10orf55, MIR4645, MIR4666B, TCL1A, IVL, PRSS12, CCDC73, CHCHD3, KLRB1, AFG2A, GABRA4, ITIH4, MIR6803, CDH13, YIPF5, SCGB1D4, SIX4, USP27X, TMEM62, MIR4458, ZNF584, GABRG3, PRPS1,
ABO, KDM5B, GPRC5B, GTF2A1L, PHF24, TRIM28, TMEM89, EIF1AY, ZNRF1, CNOT6L, PRKAA2, DUSP5, AKR1D1, JTB, ST13, CLDN24, STX8, CXXC5, TRIM25, TMEM234, KISS1R, MIR154, ATG7, GP9, SNRPB,
PEX12, MIR3679, FIMP1, DDIT4, ARMC8, ZNF652, MIR499B, MARK4, API5, CCL15, ZMYND19, FHIP1B, SEL1L, ZNF660, MIR345, EFNA2, NOMO3, IL19, GZMH, PPIP5K1, COL20A1, NOAZFP, CUL5, GALNTL5, HOXB7,
MIR8063, SUOX, CFAP77, SLC24A5, GDF10, PYGL, TFAP2E, PDPK1, GEM, PPIAL4A, LPCAT4, ERAP1, DCAF4L2, IGLL1, DNAJC12, WDFY2, CCSER1, NUDT16, TYSND1, FOXL3-OT1, APOC3, ZMIZ1, HSPA1A, BCAS3, WNT5B,
CCNYL1, DLST, ZNF383, ANKRD42, FYTTD1, CDC25A, ZKSCAN3, ZNF846, POMK, AMPD3, CDH8, MIR133B, TRNP1, ABHD17B, MEIS1, HAPSTR2, PAH, VPS51, MIR6511A1, SHMT2, UBXN8, OR6Q1, CEP162, TAF8, TMCO4,
MIR6749, MAGEA1, MSH6, CHP2, LZIC, OR5K4, BLVRB, RITA1, ARB2A, SERPINA1, LMO2, DCAF15, TRIM49D1, CA5B, STK26, NMT2, MIR6780B, C2CD4B, ABRACL, KIF3B, C9orf40, SOS2, TMEM45B, NR5A2, TMEM70,
OR4F5, SAMD8, BICD1, MIR4430, CCER2, SMAD2, ANKS1A, RNF114, SH3TC2, BMPR2, SPICE1, SECTM1, RAI1, MIR4670, BCAP31, LY6S-AS1, STYXL2, CNKSR2, MIR6837, LRIT2, CELF6, EXT1, MIR3115, H3C3, TMEM175,
TBC1D7, OR51B4, NOA1, MIR569, OR52I2, MIR105-2, RBM26, LRRC73, RAD21, SNRNP25, ATP6V0E1, PTPRQ, MIR4773-1, UCN3, ZNF768, HMGB3, MNX1, MIR4306, HOXA10, 100422970, MIR378J, ZNF300, PDRG1, CDC42, DHX32,
UBE2J1, HDAC11, ZNF710, C19orf67, MIR518D, CD207, ERLEC1, MIR6508, ZUP1, TGFB1I1, ATG13, TIE1, DHH, TCFL5, KYAT3, REDIC1, ENDOU, UPF3B, TNFSF14, INIP, ARHGAP45, FFAR1, AGRN, GIPC2, BTN1A1,
TM4SF1, CNNM3, RYR3, RHBDF1, MAN1B1, RPRD1B, KIAA1755, MIR5196, SIRT6, TBC1D2, AMDHD1, FARSA, UGDH, CST11, STAT4, SPMIP6, CPT1C, ASMT_X, PBX3, GDF2, GADD45G, HOXD3, CRYBG1, CTSS, MIR3605,
GCDH, TXNIP, KRTAP13-3, WDR75, UQCC5, CASP1, RAB9A, RNF20, REXO1L1P, DDHD1, IFNA4, AMMECR1L, OSR2, LIMS1, WDR90, EEA1, ANKRD45, USP34, KHNYN, ATXN7L3B, CNTF, GMPR2, LOC100533997, CMIP, CHCHD7,
MOCOS, COPA, TLR10, DDX11, FIBCD1, PRORP, SAGE1, TMEM69, HSPA12A, ZNF592, GALE, ZNF503, MIR6088, MIR212, ZNF268, TMCO2, FAM222A, SLC25A31, MIR19A, C11orf58, HSPA8, PCDHGA6, SP140, MIR6761, TEX36,
CCDC102A, MIR4469, IGF2, RETSAT, PCDHB3, HTATSF1, MBD3L3, TMEM170B, FBXO16, LRRC42, MAP3K5, PRADC1, OR7G3, RABGAP1L, DDR2, H2AC25, LRRC14, SLC39A9, TMEM79, SF1, SYT17, GEMIN5, SASH1, SOSTDC1, WDR72,
FAM171A1, NOS2, EPB41L2, PTGDR2, GAL3ST2, RHOT1, POLDIP2, SYNPO2, PRAF2, SEMA3A, TXNDC2, TOMM40L, GJB6, SDR16C5, YWHAB, RGL4, RRAGC, TCHH, GPR137C, RBM4, MYOZ2, PKP3, RPL6, MIR203A, TGDS,
KRTAP9-1, CD274, FAIM, DOCK6, DPT, XCL2, MIR4496, CCDC63, C8orf82, MIR330, SFTA2, KIF23, BBX, PSG6, TRPC3, CAMKV, EPN3, C4orf46, RERE, GOLGA6L1, DDX31, ZNF521, GLIS1, CA2, TMEM59L,
CATSPERQ, MIR3674, MIR561, MIR6789, HTATIP2, CRADD, DPH7, OLIG3, XRRA1, FUT9, YTHDC1, KPNA7, ZFP82, PLA2G12A, GRTP1, ABLIM3, DCAF5, BTBD10, MVK, CHCHD5, DMTN, FBXL12, PEPD, LACC1, DYNC2LI1,
MAPK8IP1, INSM2, MIR3927, CDH6, AAR2, AIDA, MS4A5, MC2R, SPATA31E1, PDX1, BACE2, TRAPPC3L, CADM3, RHOC, RFLNA, HAUS6, PCYT1A, P2RY12, THSD4, CYSRT1, SFTPD, MIR1257, LRP8, KCNV2, MIR621,
SPPL2C, SIRAL1, ACYP1, SLC29A4, SPMIP8, FIGN, MIR4779, MIR3611, SSNA1, MED28, GLYATL2, CMA1, C2CD4A, RLIM, AP1M2, SALL4, MIR7977, HEG1, LRRC26, LDLRAP1, MSH4, MIR4710, ASIC4, CEP128, SIGMAR1,
SLC9A7, SLC4A1, POTEE, SRGAP2, NANOG, ABRAXAS2, KLK9, CEBPA, WBP11, ZNF223, PSMB8, NRARP, ITGA9, LUZP1, TERF2IP, PSMB5, PRR5, RSPH4A, RBP1, EMC8, ACSL4, PPIC, DENND2A, PRDM6, MIR4636,
ZKSCAN2, PRKCZ, APH1A, PTGDR, MIR6068, SUPT7L, MIR1256, CIMIP4, PPM1B, LSM4, ABCG5, CBX3, DNASE2B, NGF, IKZF5, MIR7157, MDP1, SPRR2D, TRIM47, SOHLH1, NANOGNB, SSC5D, TXNL4B, NOSTRIN, MIR6874,
ADPRS, TMEM109, MIR6746, ANKRD65, GPAM, IGSF22, MIR8088, H2AC16, RMC1, RNF115, TMC6, MIR550A1, DRAM1, TAGLN2, GADD45B, JADE3, LNPK, MIR3135A, TCHP, FAM114A2, WFDC3, FANCG, NIF3L1, ARPIN-AP3S2, SUB1,
MAJIN, GATA1, SAXO2, FGF13, ATP6V1B2, AGPAT1, TFAP2B, GAGE2A, EBLN1, SPTBN2, RAB11FIP2, MIR3155A, ZFAND5, FER, SPATA31J1, KCNG4, MIR558, RADX, NRN1L, VAPB, SNAPC1, NKX2-4, ZNF404, AGK, CA12,
ZEB1, MLF2, KCNH6, STARD10, MTNR1A, DEPDC1B, SNTB1, SPRED3, MIMS2, CACNG7, MIR1207, HLA-E, MIR6798, ASPHD2, TOMM34, BPY2, MIR4433A, ZNF445, PPIAL4G, MPZL3, MCM7, RND3, NR2E1, ZNF366, TAS2R46,
SLC52A3, QSOX2, POLR3B, MIR3657, FSD1, BORA, GOLGA8O, SHCBP1, TUBB4B, SLC32A1, ACSL5, RFK, PARD3, ASAP2, FAM120A2P, ALK, CRABP2, LYRM2, MIR4777, AAGAB, KRTAP4-12, RUNX2, TNFRSF10A, ASB6, ELF4,
P3H4, TRPC5, LYG1, CIMAP1B, CTXN1, PRAMEF20, METTL25, MICU3, PTGES3, NCK2, MIR5690, ZBTB48, TRIM29, PRKG1, TLCD2, INTU, GRID2IP, MIR4684, COX6A1, SMPDL3B, PROSER2, FXYD6-FXYD2, ZSCAN23, TYW3, ZNF787,
EVC2, SHISAL2A, DR1, MIR3926-1, GON4L, XPR1, ALDH16A1, TSPYL4, CXCL2, ATP10D, USP29, TSPAN3, C1orf146, TRIR, PPP1R3C, CYP2A7, NOXA1, RIMBP3B, MYOZ1, ATP5F1B, CNTROB, CTBP1, MIR223, SLC25A10, ZNF880,
PRRC1, TMEM82, TMEM151A, GPHRA, NLGN3, SMCO2, SLC25A37, SLC18A1, C1orf216, MIR6765, NCAPD2, KRTAP6-2, MIR584, MLX, FKBP5, SPPL2B, TMEM52B, TPP2, SMAD9, NCR3, DUSP29, CFL1, MIR548T, MEX3D, MIR605,
CREBBP, SH2D2A, MIR548O2, ATP9B, NSMCE3, MYLK, OTOP1, ASPSCR1, HEPH, NPNT, GALNT11, MAP1B, OR8U8, CCDC146, EEIG2, NAT8B, CLDN20, GLP1R, ANAPC16, FOXO3, OR14I1, MAPK10, KIFC2, FXYD5, RIDA,
RAD51, UPP2, LRRN3, EIF3F, ELAVL3, SPINDOC, CTNND1, CTIF, ERCC6L, HMGB2, TANK, CNDP2, MIR767, UBE2F, MIR7114, CDR2, NAMPT, SPATA6L, SMN1, ANKRD39, COX6B1, MYO18B, TRMT61B, BBC3, DLGAP1,
SEPHS1, ARRDC2, LGALS16, RBM33, DNAJC7, CCDC71L, SIM1, NEK6, HBQ1, MANSC4, GPBAR1, NME9, KRABD1, SLU7, ENO3, SHISA5, ANXA1, MIR141, RAB42, SCAND3, OLFM1, MAGEL2, KRTAP5-3, MIR4774, OR8S1,
TEN1, CDH4, OR8B3, ZNF691, CENPP, CARD10, OAS2, CYP3A5, CACNA1S, WASHC2A, EREG, MIR3179-1, GNPAT, INPP5E, KLHL14, ELOVL3, SPDYE1, JAZF1, MIR6802, MORC1, ARLN, BHLHE22, CHRNE, DNAJC22, NTRK3,
SLC6A14, NUDT15, CEACAM4, TMEM183A, APOA4, MIR23B, NDUFAF7, RP9, GPALPP1, IL31RA, PHGR1, SEC14L4, RUFY1, CHRNB1, ILDR1, ZFYVE26, MIR4296, COCH, CCNB1, MIR548AJ2, UTS2, SLC44A2, GPX3, TWF1, AGL,
GRPEL2, PTH2R, TRIM2, TIMM10B, MCC, NFKBIB, FLII, MIR4707, CNTFR, SAP30L, KCNIP2, ATRX, MTAP, OR5B3, NHS, ZNF169, GATD3, RTL8C, UBASH3A, MIR93, INSL6, MEA1, RAMP2, RAB33B, MIR218-2,
TTLL5, NUMA1, HTRA4, ARHGEF39, FAM149A, SAMD12, ZNF98, KRTAP23-1, ALKBH6, PXMP4, DROSHA, CYP17A1, IL4, CDH17, CLSTN1, CCDC85C, CTRC, MIR6847, HPD, PECR, OR2M3, MIR658, METTL9, RPUSD3, TAF1A,
ACAN, MIR519C, CLRN1, NFATC1, CARD9, AMIGO2, CHRD, XPC, MIR375, SSBP4, PLXND1, FLAD1, WDFY4, CELF3, SPTB, C1orf87, SPATA3, SLC26A7, PHAX, WNT4, CDC5L, E2F3, CCL27, TVP23C, CARD19,
ETV2, POMC, NAA35, 285464, CHN1, H2AZ1, TNNT1, LMAN2L, SCARA5, PGBD3, NR1D2, LHX9, MINDY2, MMP28, IFFO2, RPP38-DT, TGM2, S100A6, GZMK, MIR7703, CLVS2, EEF1B2, GAMT, CYB5R1, VRTN,
IQGAP2, NTSR1, CSRNP2, IRF4, ZNG1A, CA1, MIR4648, MIR4709, MIR4472-2, SLC9D1, MXRA5, CEBPB, GALNT6, MIR1227, MIR3671, HOXD9, SPIN4, CLEC18A, PPP1R3E, SAP130, UCMA, FBXL3, PRSS50, FGF23, NHLH1,
IFT80, LY75-CD302, MIR625, SYF2, NFAM1, SLC45A3, PNCK, ADIG, NUP54, KAT2B, IGSF9, SLC7A7, DNAJB9, TBC1D1, NMRK2, ZFP92, DNAJC21, MTURN, EXOC3L4, EXD2, DTX3L, NPTN, PPIAL4E, SCN10A, PCDHB10,
MIR3920, TRIM72, MIR6507, MYO5A, STK17B, NAA16, KMT5C, MIR6777, PSME4, EPOR, PRR4, IL22RA2, CTSE, SHB, PI4KB, DPEP2, MIR4744, GATAD2B, ZBTB18, CNOT10, SAMD5, TMEM236, UPK1A, PIAS3, KCNC1,
BGLAP, ABCA13, LGMN, RTKN2, GARS1, RTN4R, ZNF341, COX6B2, HNF4A, HOXC5, KCNA2, MIR4313, TPRN, CCHCR1, MIR7158, OR5C1, BTD, TTPA, GLUD1, RALGAPB, FCGR1A, ROBO4, PLEKHO1, OR10C1, MVB12A,
KPNA3, SUMO1, CCKAR, TMEM44, DNM1, MIR1295A, STEAP4, FGF21, EFCAB14, FOXD3, FAM171A2, ENOSF1, MTBP, FGG, MIR6817, KYAT1, AOAH, UBL4A, THBS2, LRRFIP2, TMED3, DDX23, PLCB3, NLRP2, BCAN,
MIR181B2, OR4A5, MIR7156, PHYKPL, ANXA10, GUF1, TNFRSF9, ZNF320, FASLG, NLRP13, KRTDAP, ZNF385A, CDK5RAP3, POR, CASP14, ASRGL1, SPMIP10, EI24, LRIG2, MIR8083, PVR, TAOK3, ALOX5AP, TSPAN14, CCDC15,
LRRC36, ZNF418, MIR933, FOXG1, LANCL3, CDS1, ERICH6, RNPS1, BST1, MIR4640, CYP2U1, CTAGE9, GLB1L2, STAU2, LYRM9, TMEM17, SSX7, SACK1H, WDR49, NLRP4, RFC4, DUOX1, MEAF6, MIR1267, NDRG3,
PLS1, NECAB3, ESYT1, ERCC6L2, ZNF540, SLC6A17, RUNX1, HOXC9, HSH2D, PLA2G4E, LRIT1, MDM2, ZNF672, LAMTOR1, TSPYL5, CACNG1, RSPO3, ADAM30, TMPRSS12, USP51, KCNIP1, SKI, STK11, GOLGA6L6, HSD3B7,
MBOAT1, PRKACG, ALDH4A1, P2RY14, AGA, UQCRH, BICRAL, MYOZ3, SYCN, GPR119, GRM6, MBTD1, IFT22, CREB3, TCF7L1, UTP11, SPINK4, MIR373, SLC2A10, TRIM27, MIR608, ADAM2, NXPE1, FXYD4, FRMPD2,
DERL1, CABP1, MIR361, TMEM215, TBATA, ZSWIM1, CYP11B2, MACROD1, CISD1, MIR137, MIR4471, TRAF3IP2, NME6, ENDOG, CD96, ANGPT4, OLA1, MIR877, DPP6, TAAR1, MIR496, ZNF154, SMOX, CCDC28B, ANKRD20A1,
CNTN5, ZFP57, APOBEC3A_B, CLSPN, SRGAP2B, ZFAND6, EPPK1, CYP4B1, HSD17B2, COL28A1, CAPRIN1, ERRFI1, PLEKHG6, MEGF6, MIR644A, MIR602, SYT16, PRRC2A, FRAT1, UQCRQ, FCAR, UBL7, GPC3, HAGHL, MIR5681A,
TMEM87A, GBP1, CALM3, KRT6B, OBP2A, GPC6, MIR4509-1, SYNE4, SERTAD4, GALNT18, SPARCL1, IFNA2, TMEM53, ADPRM, MCEE, MIR23A, OTOP3, GNB2, OR51S1, CXCR4, MIR6082, PDE4C, DNAJC10, KL, PLA1A,
MPHOSPH10, SOX8, PABPC1L, ZNF682, DEFB125, NCK1, ST6GAL2, MDFIC, SNW1, CIMAP1D, HSFY2, MIR576, FAM167B, PAG1, AKIP1, H4C1, GSTT2, NHLRC3, PSMB9, NOPCHAP1, BCLAF3, ARHGEF3, TMEM207, HSFX1, MYCL,
R3HDML, CES1, SBK3, RHOBTB3, ANGPTL8, SYTL2, NR0B2, DGKD, TRA2A, MIR106B, ZDHHC24, DNAAF2, MLLT6, SERINC5, SLC10A4, SLC6A20, RPL15, L1TD1, ORM1, SMPD1, ZNF322, PCDHB6, TMIGD2, ANGPTL3, SETD7,
GDPD2, PIWIL4, CATSPERB, VMAC, COL11A2, PSD3, CST9L, KRT76, MIR3179-3, KLRG2, BIN3, PRAMEF18, NBPF15, PRRG2, THAP10, RNPEP, FEZ2, GFM2, ZFP91, ATF6B, SLC61A1, ZNF804A, OSBPL11, CDYL, DIRC1,
MALT1, ZNF488, CCDC124, ETAA1, LMX1A, CSTA, SMCO1, RPS6KA3, MTMR9, RPS6KA2, ZNF280A, MIR6797, NEXN, TARBP2, TAS2R30, TUBGCP6, CCDC32, RINL, MIR425, OPTN, BRIP1, PHB1, ZNF318, LMLN, TM4SF18,
TIGD3, PGA3, SGCZ, UBAC2, MIR9-1, ARRDC1-AS1, ARHGAP17, CSMD2, RGS10, MIR4530, APOM, FABP5, EIF2S1, DGKA, PBLD, APRT, TMEM71, FEM1C, ENKUR, KDELR1, MIR6829, POLH, NCF2, ASTN2, TFPT,
NEK10, MKRN3, SNX16, ZNF791, DNAJB1, NLRP10, PSMB4, FBLN7, SMCHD1, PPP1R10, DBNDD1, COX20, OR14J1, GPR87, SLC22A24, FIG4, SLC25A19, SLC37A2, MYL11, DNAI2, ADAM29, MTRNR2L4, NRF1, OR1L1, LCA5,
RNF169, USP40, CCDC38, ZNF812P, FBXW4, DNAJC5G, RTN2, KERA, IFI27, ECH1, HLA-DRB1, INO80E, MAPK6, UHRF1, GAN, F13A1, IPO13, IFNL3, ATF1, NCAPH, CSNK1G1, TMEM179, RNF152, FZD7, MIR1185-1,
SEMA4C, TIMP2, CCM2, CD151, H2AC4, PWWP3B, TLN2, MUC12, SERPINB9, RBM10, GLYATL1, ANKHD1-EIF4EBP3, EYA4, SPMIP4, SPRR3, RAB6C, GCAT, OAT, RBMY1F, EIF5AL1, AHR, PTPN21, MIR619, SMAGP, HROB,
SLC5A5, PELI1, ZNF547, ITCH, PRMT7, SCML1, NIBAN1, MIR766, ADCY10, PALS1, HS3ST3B1, MIDN, RAB3B, OVOL1, SETD9, CCDC24, POFUT1, CDKN2B, UBL4B, TMEM217, NFIA, RIMBP3, DCAF6, MGARP, SLC6A4,
TSNAXIP1, STK38, KCNJ6, SMARCD3, HIPK4, H2BC17, PGPEP1L, GDAP1, AGTRAP, SAMD4B, TNFRSF10C, ABL1, CYP7A1, ZFHX4, PSPN, RPL36, FOXI1, ATP11C, SVIL, ABHD16B, IRAK1, TCP10L3, CFAP299, CSF1, MIR5680,
CORT, MIR663B, MT4, GRK5, CRIP2, EFCAB7, MIR6875, MAP2K1, ABCD3, ACAP1, PTF1A, CLDN4, RNF39, SPG21, FNDC3B, RAB34, OR5AR1, OR2T34, OR2L3, AKAP8L, PSAPL1, HACD4, CD74, RNF175, REV1,
ANO4, ZNF705D, CXXC4, FAM218A, WDR13, GOLGA6L22, SPAG9, SCLT1, C17orf75, GIPC1, MIR363, DNAI3, OPN5, RAP1B, ISL2, MIR198, LRRK1, LGALS4, PIGO, DBH, PARP12, SLC25A40, GALR3, OXSR1, CENPA,
PFDN2, OR51A2, LRP5, NUDCD2, LRRN1, HYAL4, ZNF385B, MEAK7, NXNL1, MIR597, ZNF816, SAMD13, UBE2L6, ACP2, BRINP2, IFIT5, AGER, OCA2, GFOD2, ZNF230, RMI2, ZSCAN20, PLAC8L1, KRTAP9-3, ZNF408,
RPS27A, FBXO3, FXR1, PIAS2, AKAP12, PRKAR2A, LIAT1, CD52, ACBD4, COL4A5, PDE8B, PTRH2, VPS28, ULBP1, ACBD3, NANOS3, GTF2IRD2, COPZ1, DNAH8, MYEOV, NHSL1, CRYBB2, WFDC10B, CELA2A, HP1BP3,
P4HB, PCP2, IL17RA, PLSCR2, ALKBH4, FABP4, MIR4748, ATPAF1, ABCC10, KLHL21, MIR4675, SON, CAMSAP3, FUCA2, MIR517A, HORMAD2, PLXNC1, GCNA, ZNF615, CLEC4F, IFI16, BPIFB3, D2HGDH, LHX8, MAN1C1,
FEZ1, BARHL1, KCNA3, QDPR, INTS14, SLC13A2, MTRNR2L8, CEACAM1, HJURP, PCTP, MYBPC2, ANKRD10, IL25, MIR132, DNAH3, CRHR2, MCF2L, RAB22A, ZNF566, RXRB, GAS2, MIR548A3, NPY4R, TRAM1, EDA2R,
OLFM3, 100500815, TMPO, NHERF4, TXLNA, SCTR, CCM2L, CIMIP1, EGF, MIR3936, NRGN, ID1, ZFP3, LRP10, CSAG1, ZKSCAN5, ST6GALNAC4, HOXB6, ZNF587, PCK1, ARPC4-TTLL3, THAP6, EFS, GCNT1, TAOK2,
STOML2, XKR7, IFNGR2, SKA1, GIGYF2, ST3GAL4, KRT10, NUP107, SARAF, EXO5, OR4N4, DRC12, MIR516B2, PPARGC1A, LMTK1, CKAP2L, MIR5571, NGFR, RUSF1, HMSD, ARHGEF11, MRPS24, SOWAHB, C5AR2, MEF2B,
S1PR5, MIR4467, JAG1, NAA11, INF2, ABCB11, CLCN6, MAT1A, H3-5, S100A12, LRRC46, TAF4B, EMC6, MYO1B, EFNA4, CD58, UGT2B4, SLCO1B1, TUBGCP4, CFAP100, KCTD13, SMIM20, GCLC, HOXA1, FAM20C,
TAX1BP1, GOLGA5, TESK1, RGL2, XKR9, PTBP1, FIBP, MYL5, C11orf48, GABRA2, ALG1L1P, BBLN, TSPAN13, CCNB2, SPATA25, SERPINB8, UGP2, PTRH1, HSD17B8, OR52B2, MAP3K6, KRT36, KLC2, TAS2R38, SNX22,
COX6A2, MORF4L2, MIR6717, TRIM56, CFAP300, RBM47, ATAD3C, COL11A1, HHATL, CFAP92, CNGB1, ARHGAP20, OR2AK2, PCGF2, TMEM231, SCAP, ZNF614, MIR3945, ADAMTS18, TMEM37, LY9, OFD1, GRK2, ZSCAN5B, DYNC2I2,
LEP, FKBP1A, TMEM178B, MBOAT7, CARMIL2, PRKD2, EN2, PPT2, ZNF671, TRIM62, ZBTB5, F2RL1, ATG4A, IL2, SLC25A33, RBM5, HID1, CDK1, LINC03048, LGSN, OR8B12, CGB3, ADAMTSL4, CP, TP53TG3B,
MIR1915, LRRC66, SPRR4, MIR3118-1, SLC27A6, ERO1A, KLHL8, PLEKHA6, CCDC27, SLC41A1, NSUN5, SLC47A1, OGT, OAZ3, KMT2D, GPR156, HAVCR2, MIR4535, N4BP2, OR13C9, MIR4520-1, MCTP2, SLC35B2, KLF5, MIR4428,
CDIP1, TSC2, BST2, BPIFB6, TRPC4AP, MIR4487, SYN3, GTPBP1, FAAH, MXD4, TSPAN12, ORAI2, FOXH1, ZMYND11, MAGEF1, PHF19, CNTN1, SAMD11, CSF2, MIR3171, ACADS, GPM6A, MACROH2A2, KRT6A, ATP2A1,
MAML3, FRK, PPP1R1B, TMEM63B, GEMIN6, TEX264, ZNF510, CMYA5, FBXO27, DNAJC9, MIR4283-1, C17orf78, SPRY1, MIR28, CTCFL, GOLGA6A, SLC43A2, MYOM1, FAM20B, IFNL2, C15orf61, OR52E4, NPHS1, SCGB1D1, CD79A,
ZMPSTE24, OR6C74, ANKRD26, MIR2909, KMT5A, TGFBI, ZNF420, ZFYVE9, AAMDC, FNIP1, KCTD5, ACER1, TMEM186, VSX1, KRTAP10-2, NCKIPSD, ZNF475, RNASE12, CFAP43, VAV3, ZNF57, VIPR2, TENT5B, MCOLN3, HOXD13,
LOXL3, FAM89B, MS4A4A, DHX34, VIPAS39, HOXC12, MORC4, IL11RA, CDKL2, CAPNS1, GTSF1L, RBM24, SNTA1, MIR548AN, CRISP2, CDC42EP4, ANKFN1, FNDC7, HS6ST1, OR8K3, TFF1, TACC2, GADD45GIP1, WDCP, CHCHD10,
AMY1C, USP33, DRD5, DHFR2, H2BC5, GCM1, TAB1, RIOX1, MIR3202-1, PROM2, TLE3, LECT2, GALNT17, NYX, OXGR1, NKX2-5, TMEM39A, MIR7853, DYNLT2, PPP2CA, SAR1A, MAK16, MRPL1, CYP2A13, IFNW1,
RPRM, 100616298, IRS4, MIR548N, XKR3, SLC48A1, TMEM167B, NME2, RSBN1L, MAGEC3, TMEM121B, CAVIN1, MIR6794, RP2, NRL, KRTAP10-4, IFNA1, TSPAN9, MSANTD3-TMEFF1, MSMO1, TMPRSS13, LPXN, YY1AP1, CNPPD1, PGK2,
BAG1, ZNF217, MIR514A2, MIR596, PRAMEF6, MIR1304, ATF7IP, RTL6, ACAT2, MIR4489, SUGP1, FANCL, KATNIP, RNF130, CPE, AKAP4, LTBR, RIOK1, GALNT1, MAPDA, KCTD2, PSAT1, MIR548AM, OR2B2, UNC5D,
MELTF, MIR4317, FAM89A, BIVM, IARS1, MIR548J, MIR548P, FGD6, ZBTB7A, ZNF195, TNFRSF1B, FHL5, MIR1252, NKAPL, UNK, KLK2, ASB18, LPAR6, MIR3938, NAA80, DHRS12, TMEM265, PATE2, MARCHF4, LMBRD2,
MIR195, PRMT2, CRX, VPREB1, TRADD, C4orf36, NEK3, MYF5, NR2F6, TAF9B, TMEM184B, ARNT2, VMO1, MCUR1, MIR4478, SEC22A, OR51V1, SPAG17, RNF145, FCF1, MRS2, RPEL1, CRYGB, USP39, SMYD4,
OR8H3, MBD2, MIR4689, RFX1, ARL17A, GJA8, TMEM161A, UNC50, INSM1, PTPN22, TXNRD3, HELB, ZNF182, TMEM150B, PSPH, UNC13A, CDHR1, MIR3195, KLHDC10, HOXA4, MYDGF, KCTD19, NYAP2, KHDC1L, DLAT,
PRTN3, PBXIP1, EPHB3, ZNF362, MID2, AZIN2, CATSPERT, IL7, NEUROG3, CAMK1, SRD5A2, RETNLB, PXDC1, ATAD3B, ACSBG1, CFB, POLI, KRT71, CDC40, ALG11, PFN3, LIN7C, AQP2, PEX10, POMZP3,
HFE, PCDHB1, CHMP3, NEURL2, VDAC2, OR2T1, SCD, MIR3127, CERS5, ACAD11, CASQ2, RPS3, ATOSA, SYNGAP1, MIR4787, SPC24, GOSR1, PDZK1, PSMB10, TNS2, ARV1, ZNF32, SULT1A3, AMTN, PHOX2A,
INSL4, HTR3C, PPP1R15A, EPPIN-WFDC6, CPM, HSPA6, DNAJC30, WDR35, TRMT112, CTRB2, STIMATE, CLP1, SLC16A7, CCDC89, TMEM59, CLOCK, SLC12A3, OCSTAMP, MIR449C, GALNT12, SPAST, GABBR1, ID3, GGT7, RNF24,
PPIB, PLEKHF1, SH3GL2, EDN3, MIR6883, GCGR, OR13C5, LGR6, UBP1, SLCO1B3, LINC02911, MIR1238, TUBB2B, SHANK1, FBN3, FAM153B, TGFBRAP1, C12orf60, CHI3L1, MIR26B, MCM10, POM121L12, TBC1D10A, MIR641, PRDM12,
C5orf46, SEC24D, DEFB134, PRSS54, ARPC5, PREPL, MIR7159, MIR7705, KPNA1, SLC31A2, SPPL3, CTTN, NPHP3, IRF2BPL, ZNF91, HGF, NEK2, POLR1A, ARAP3, NUDT16L1, MIR5708, PDCL2, MIR6773, MIR6069, ADAM33,
KLK5, RPUSD2, BCL2L12, RUMY1, TOR1AIP2, SMG1, MIR5091, SIRT3, MIR7107, CES2, C12orf57, POLR2J3, ARHGAP40, HECTD3, PROP1, KCNRG, MIR4654, GABRG1, RPGRIP1L, SPATA31A5, COPS7B, NPDC1, AKAP14, 100616217, TESK2,
STYK1, RNF224, DAPK1, KLHL17, OR13C4, PCDHA10, DEFA5, C11orf68, MIR4257, JMJD4, POTEG, ZNF766, NPRL2, TXNRD2, PXDNL, ARHGEF19, EHD3, SNRPF, TAFA3, HAX1, LAT, B4GALT3, TMEM229B, GSK3B, ACCS,
CLPX, GK, MIR3181, MIR100, FAM120B, KIF12, WBP1, PPP2R5B, CCL28, NUPR2, MIR4484, GABBR2, MIR193B, TIA1, IL10, NEFL, FIGLA, EBF1, MIR4276, PCDHGC4, MIR4788, RGS13, IGFL1, PCDHA13, GLI1,
EYA3, CHRNA3, RAP1GAP, FAM241A, PEX3, MIR324, GJB1, CALM1, MIR4791, MS4A7, VPS9D1, TECRL, MIR3139, NUMBL, MIR1244-2, MIR2117, SLC35G1, CAND2, RUNX3, INSL3, SLIRP, TAFA5, CCT8L2, KCNB1, FICD,
ARL13B, GAL, COMMD10, SPN, MGAT4D, H2AB3, SLC35D3, MIEF1, MAST3, CCDC77, TSSK3, REC114, AP3B1, OXT, MIR4784, PTEN, NFKBID, SLC1A7, ZNF396, MS4A2, MIR340, H1-8, PROX2, DRC2, TNS1,
COL19A1, GSTM2, ZIK1, MIR6855, CD109, PEAK1, HBG2, HEBP1, SNX2, CCDC74A, MIR5591, PHIP, TK1, PPP1R16A, MSANTD4, VPS54, MIR4673, INS, HELQ, CXCL3, ACAA1, RPS4Y1, NEUROD1, MIR548AJ1, MAGI1,
AQP5, LDHAL6B, MZT2A, GBP3, TMEM181, SLC13A4, KIF5A, GRWD1, ZNF260, PHTF1, SULF2, FAM110A, RFX5, MEIOB, GSDMB, SEMA6A, RBM4B, WDR59, ZNF684, LRRC39, FBL, TAP2, ASPRV1, ZNF132, ATP10B,
MIR3134, MIR320B2, ANXA5, GBX2, ZSWIM7, TRAF4, OAZ2, TBCCD1, CILP2, DCAF8L2, HNRNPH2, SPART, CGN, ACTBL2, PDLIM5, LCOR, CNOT4, DNAL4, MIR4527, HLTF, DHODH, DCAF11, TRMT1L, UQCRFS1, CCDC183,
ZNF165, RNASET2, MIR6823, KLF11, ERC1, PADI6, MTO1, MIR513A2, THBS4, ZKSCAN4, MIR378B, ACP7, ULBP2, ROR2, TPRG1L, CYP2E1, IVD, SRSF5, C1orf174, FTSJ1, MIR129-2, FAF1, KRT2, SLC5A9, QSOX1,
LINC02872, HIBADH, RPS9, MIR548H3, MIR6853, FRMD5, GRHL1, MIR20A, C9orf153, DBNDD2, PDZRN4, H4C9, HNMT, TSPYL6, MELK, FHOD3, KCNJ13, CDC14A, OR51L1, PRR13, CEMP1, PID1, VWA3B, LRRFIP1, ZYG11A,
DPYSL4, CAMKMT, TMPRSS11B, PKD1L1-AS1, FAM186B, PPIAL4D, PTP4A1, EDIL3, SLC9A3, TEDDM1, DHRS4, ITGAD, NEIL3, OR2B11, RNF208, TP53I13, USP38, ARID4A, TSPAN19, PLEKHH2, CDC27, ZNF365, MIR6745, LRTM3, ATP1B3,
PCM1, LRR1, MIR3944, PRMT5, ARHGEF33, RPS27, ADAMTS13, LRRC8C, INAFM1, SEMA5A, PHYHIP, MIR1910, OR11H6, CLEC6A, KCTD8, ST20, AK5, VPS13B, CD2, SPTSSA, PIGQ, RAB32, CD93, TMEM163, MED12L,
OSBPL3, SYNJ2BP, B3GNT3, AQP1, AKT2, NPFFR1, TBX22, MIRLET7A3, LYPLA2, ASB4, HERPUD2, BNIPL, MIR4738, FCER1G, NEUROG2, TAT, YWHAG, SLC26A9, ABCF1, STAU1, CCDC61, NDUFAF1, RAB3IL1, NETO2, GOLGA8B,
SPACA4, RUNX1T1, MIR4466, ATXN1L, AURKB, MIR4320, CFLAR, HOOK1, GBX1, RNF138, COQ7, ANO7, ADH5, USP17L15, RBM25, METTL5, H1-1, SLC51A, RBM3, GPR33, H3C13, MIR8085, ST20-MTHFS, GPR12, SAMD10,
BCL2L13, CD53, TRIM43B, ABI3BP, MIR3655, CYP4F2, PRKCG, CATSPER3, RND1, ZP2, C3orf80, PGM1, TMEM240, OSGEP, TWSG1, CLTCL1, GLIPR1L2, LRRC55, EVX2, POTEB2, EDEM3, MED22, TRPC6, NTN5, NR2F2,
MAN2C1, RFTN1, SLC18B1, PLIN1, CD47, C1QTNF6, PANK2, NEK7, PHAF1, NPB, ZNF276, TNFSF8, ZFP37, ZNF296, ARL8A, UGT2B15, COPS6, STAC3, ZSWIM5, MIR6776, MYG1, ACER3, EAPP, RWDD3, CYRIB,
ACSS3, 100616458, HTRA3, GPD2, NSD2, HIGD1B, AURKA, CTNNAL1, CX3CR1, MIR4652, SLC43A3, TNFAIP1, OR5K1, NIBAN2, TIGAR, FITM2, BET1L, 100616233, SHPRH, TGFBR3L, ARHGAP29, MIR628, CARD11, DESI1, ADAM19,
MIR935, RIN3, NT5E, NUDT7, GOLGA6B, WFDC6, OR2T8, MATCAP1, MIR548AO, INSYN2B, CFAP69, DDX42, RNF146, IGLL5, ATF4, C1QTNF4, GIP, SLCO1A2, MRGBP, ZNF692, PLAAT1, CCNP, MFSD11, MIR8078, CEACAM8,
C11orf71, LMX1B, RNF26, TUBA4A, PAX8, SLC36A4, GALNT2, DDX53, RHOQ, ZNF619, APOBEC3B, FMC1-LUC7L2, UBXN4, PCDHGC3, LINC02870, SOX2, SECISBP2L, CD8B, MIR548AW, PHEX, EFR3A, WEE1, SLC9A8, FOXD4L3, YTHDC2,
ZNF747, AGAP4, IK, C3orf38, PCYOX1, KCNC3, PDS5B, USP17L10, CYLD, RGS5, GBA1, HS3ST6, MYO15A, PCNA, TRIM46, HCRTR2, UVRAG, PTP4A2, TFAP2A, ZP4, SLC35H1, FANCM, PTGES, SLC16A8, CEBPE,
AMPD1, ETNPPL, RPS6KC1, RPL35A, MIR6856, MIR6810, SIDT2, MIR450B, SLC6A9, DUX4L8, PTGR3, MAX, HTN3, ZNF267, LRRC57, CYP2B6, CYTIP, NUCKS1, ADAMTS2, KRTAP21-3, ZCCHC18, SMARCAD1, DESI2, SPANXB1, LRP5L,
RPL37A, PRR3, MRPL19, RPS17, HSPB1, SPDYE3, ETV7, S100PBP, IGSF6, SPO11, MCL1, KANK4, MIR1302-5, DCAF10, DYNLRB1, C2orf68, PLOD3, H2BC26, CSRP3, CLDN1, RAB5C, ATP2B3, STK32C, SLC7A11, MFF,
SCAMP3, KRT85, SRGAP2D, FZD4, ZMYM5, TIMM21, ARHGAP8, ARL14, TBXT, ZG16, MOAP1, PHKG1, ARHGAP21, 100616427, IGFBPL1, PSMA6, UACA, RFC1, NWD1, MARK2, HDGF, VPS13A, TMEM230, AKAP9, CTSF,
SLC17A9, DYNLT3, KIF9, CSPP1, PPIAL4F, IFT140, VGLL3, SPDYE2, MIR320A, TRIOBP, RIPPLY3, ABCA3, PLXNB1, LMF2, POM121C, MIR1233-1, KCNN2, GML, TNK2, IQCK, YWHAQ, HPN, CHD2, SYVN1, LSM2,
MOB2, GOLGA1, FAM86B2, CPEB3, MIR8086, ICOSLG, MIR6775, MIR6734, PGBD4, MIR3120, LIN28B, KAT14, MTNAP1, ETNK1, MIR6807, ADAMTS15, FBXO17, MAN2A1, BSDC1, CC2D2B, ESRRG, BCL11B, MIR219A2, RAD17, STING1,
CWC27, CIMAP1C, AP5S1, DLGAP3, MIR1268B, BGN, RASA3, HOXB4, CCL2, PKD2L1, POLR2J2, POLR2D, PCP4, IFIT2, HOXB9, P2RX3, DGKI, RRAD, CBLL1, ZNF816-ZNF321P, PAGE4, PAQR7, DYDC2, FCHSD2, OR4S2,
GLYCTK, PDE6B, MIR3117, CCDC136, SRSF8, PLEKHA2, UBQLN3, DOK6, MT1X, FZD5, HHIP, VPS35, CYSLTR1, RGS16, MIR663A, MIR4447, GXYLT2, SNX3, DCDC2B, TMEM254, WNT3, LMOD3, CWF19L2, TLNRD1, GARIN5A,
C1orf56, MIR2115, AKT1, ISM1, MIR4477A, SLC9A1, PSMC3IP, MIR7161, LIN7B, FBXW5, C8orf44-SGK3, LYRM1, KCNJ11, RASGRP1, KRTAP5-8, MIR3613, ODC1, VASN, EIF4E3, GGH, SETD2, WDR62, TMT1A, OLFM4, TEC,
MIR4683, HBG1, SLC22A2, CORO1B, CHST14, MMD2, DCAKD, SLC66A1, LYZ, MPV17L2, DPP3, GJB3, CDCA4, SRCIN1, CCDC142, OGG1, LRRC8A, SDS, ARHGAP35, TMEM248, MIR4479, TAS2R39, PRSS8, ANKRD66, PLK2,
RPS18, MIR4759, TM4SF20, GBP4, MRPL54, OR4C12, FASN, ADRB3, MIR5583-1, STRN4, ABHD16A, PTTG1IP, MIR6859-1, MAPK8IP3, COPB2, RELT, ZFP36L1, MATN4, CEMIP, LEPROT, ARG2, MIR1539, APOBEC3G, MIR1243, TPBGL,
ZDHHC6, NUDT17, INPP5J, SRSF6, MIR3188, SLC22A20P, C22orf39, MPPE1, RAB18, ESS2, SNRPD1, SLC5A7, AUTS2, KRTAP22-2, NTN3, OR3A2, RPS6KB1, NAGA, CETN2, TRIM64B, CDK19, MIR601, MANEAL, RBFOX2, ITFG1,
SUPT16H, PVALB, DNAJC5B, COX7A2L, SLITRK2, MKNK2, LDAH, SHF, CCAR2, PPHLN1, TRPM1, SCIMP, OR2G2, CES3, RNF125, SCGB2A1, CD1A, SMYD1, TMEM94, PRDM13, MARCHF3, OR6B2, HAUS5, COX10, PRAMEF22,
HRH1, RPL7, HOXC13, RCBTB2, SPEG, IP6K2, MIER1, MIR650, NRBP2, TPRKB, MPZL1, SLC16A13, FFAR3, MRPL14, MIR3670-1, PWP2, FOXD1, MIR7851, CHEK2, SHOC2, STARD4, VWA1, CXCL5, ASTN1, FLJ45513,
NOG, TJP2, GON7, SH2B2, ARFGEF1, SERPINF1, NTHL1, MIR3975, MYO1E, FCHO2, CORO7, ZNF658, MIR548G, KCNC2, OR10H2, AVP, ZXDB, 100616177, FGF6, AGFG1, MIR5585, SLC35F6, MIR3118-2, HEPHL1, CRELD1,
AFF4, ITGB1, GRB2, TRPV4, DNAH2, SERPINA6, YIPF3, G6PC2, PRDX1, SUPT6H, KDM1B, SUSD1, RELA, PCDH11Y, USP17L5, CISD2, MIR6076, MIR1915HG, PTCRA, TUBA3E, ATP6V0C, MIR191, FLNA, OR10J3, PLXNB2,
ATXN3, ZSCAN10, MYBPC3, SLC6A19, SLC16A6, AK4, MITD1, MIR4266, B9D2, RPS5, BBS2, PCDHGB7, MIR553, METTL23, ROBO3, MIR6869, NRP1, TMEM179B, OR1N1, HARS2, AGAP6, EHMT2, KLK12, ANGEL1, PRAG1,
VN1R2, C1orf210, PTBP2, USP47, POU2F1, BCAM, BCL9, EPHA2, MIR106A, LDHD, CKAP4, SPRR2B, MIR5692C1, CCDC185, NEK1, LINS1, CA5A, RALGAPA1, STIMATE-MUSTN1, MIR6839, PRPF3, GGT1, HSPB8, FCGR3A, AAMP,
HLA-DPB1, LGALS3, KIF13B, SRSF1, MIR6768, MIR1184-1, PPP1R15B, SORT1, GIMAP1-GIMAP5, GPBP1, HAPLN2, ZNF574, ST3GAL5, OSBPL6, RBP2, DGCR6, STK36, HERC4, RPL5, YWHAE, HAO1, CWC22, GRIK4, UQCC6, ALAS1,
GOLGA6L4, ZIC2, TBXA2R, RNF121, OR6C76, KCTD6, CLYBL, TBC1D3F, FGL1, PCDHGA9, SOX6, LPGAT1, CAPN5, PREX2, BAIAP2, AP2M1, MIR4694, CASP9, ALDOB, SEBOX, RBP4, IFNA13, SPDYE2B, TRAPPC14, MIR3193,
TSPAN5, NEK5, CCDC144A, RIC8A, 100302273, FSTL1, FNBP1, RPL32, GAST, DEDD, MIR5692A1, SPATA17, SNRPD3, ZNF721, MPC2, RASGRP2, CD9, 100616145, MIR548AB, KRTAP21-1, CFAP97D1, RPS10-NUDT3, RCE1, MYO9B, GAPT,
FECH, RIT1, WASHC2C, WIPI2, MIR6780A, FAAP20, PTPN4, CA11, FBXO43, SERPING1, SMIM29, PNPO, HNF1A, NDC80, ZNF814, SDHAF1, GFUS, PACS1, TMCO1, UBA52, ZBTB20, CNOT12, NENF, MIR657, ENTPD6,
TONSL, KIRREL1, ATP8B3, TOP3B, ZNF556, RILP, SFRP1, ZNF436, VPS26C, LAP3, KLK7, TMEM52, NOMO2, CPAP, PRKRIP1, 102465752, TBL1Y, NEDD8-MDP1, C2CD3, TMEM220, MIR95, ATF7, IVNS1ABP, NKAIN1, ARL10,
INS-IGF2, ROS1, CASS4, TP53, RCOR2, HOXB1, PROX1, CNFN, CCDC88C, CATSPERD, RBMY1D, FRZB, TAS2R9, STK11IP, NRAS, NUB1, ACTRT3, SAP30BP, LRRTM3, OR13J1, FAXC, NAALAD2, KLF4, UBXN1, CASQ1,
SOAT1, RPL41, MIR517B, WLS, CT45A3, PTPN14, IFNA21, H2AC12, IFRD1, SPDYE5, ZNF552, STOML3, NAPG, RAP2B, TSC1, ZNF549, SPACA9, RPS26, AP2S1, TDRP, NPIPB5, HP, SCRT2, NBPF11, RPS2,
FAM177B, IER5L, EOMES, MAP4K4, RBM42, ZNF232, SNRPE, MIR3929, SNRK, FRS2, TCP1, LITAF, PKD1, AARS1, LRRC1, MAGEA8, WASHC1, REG4, SCYL1, hsa-mir-3669, FBP2, TSPAN18, 693151, PDXK, RPL11,
MIR4454, PTPRCAP, CDC20, CSTL1, TG, GTSE1, RPL21, STPG3, LMNB2, PLXNA1, AGAP9, TEX46, PEX13, NF2, 102464835, MIR1299, MIR5689, LATS2, MIR3135B, UTP4, AMOTL2, 100302165, BPY2C, RBAK-RBAKDN, H2AB2,
TAOK1, SFT2D3, PDCD10, CAB39, FRYL

Screen: Cell-essential genes and growth restrictive genes in A-549
KO of genes with a negative score results in depletion, while a positive score indicated enrichment
Cells: A-549 (Non-Small Cell Lung Adenocarcinoma Cell Line)
Setup: Timecourse, 14 Days
Phenotype: cell proliferation
